Genes Down-Regulated In HD Grade 3 Markers In Human Frontal Lobe BA4 (HG-U133B) GSE3790
Homo sapiens, Enrichr library HDSigDB Human 2021

Study: GSE3790
Set type: gene signatures collected for Huntington's disease research
Resource: https://www.hdinhd.org/

Genes (144):
CALN1, ZNF800, USP47, GXYLT2, RBM48, GALNT2, MRPS10, LZTS2, DENND11, UBE2H, CASK, PLEKHA2, JMJD1C, BBX, PURB, SFXN5, FBXO45, REPIN1, MYCN, TMOD3, HIPK2, FAM184B, RSF1, RBM33, LONRF2,
PPP1R9A, TAOK1, PPP1R9B, SESTD1, HSPA12B, FAM168B, DIS3L2, SNX9, POMGNT1, KMT2C, SEPTIN11, ARFGEF3, PIK3C2A, SAV1, ZNF397, RSPH3, NCS1, GALNT15, AKIRIN1, TTLL11, MALAT1, AGO2, ZYG11B, MRPL30, ARHGAP42,
DNAJC27, SLC11A2, GGT7, THUMPD3, FBXO10, MED13, GCC1, SYT7, UHMK1, TMEM25, SLC15A4, DYNC1H1, SMOC1, CADPS, SDCCAG8, CCDC25, AGPAT3, DUBR, IRGQ, LARP4B, IRF2BP2, ANKRD11, TMTC1, PTPRB, REXO2,
VIPAS39, LARP4, SECISBP2, TTBK2, SNTG1, TMED4, AZI2, CACUL1, CLCN5, MPHOSPH8, QTMAN, MIMS2, CMTM4, EPG5, CAB39L, CPEB4, VPS13B, CELF4, KCNK9, MIEF1, BRD10, MTPAP, TESPA1, SLC7A14, FGD4,
PPTC7, ZNF106, RIMKLA, SCN8A, ZDHHC9, EPC1, USP32, TFAM, RBSN, ZBED5, FLT4, ARB2A, KMT2E, DHX36, SLAIN2, HACD3, BMPR2, BACE1, AKT3, HERC2, GABRB3, STRBP, HNRNPU, CBX5, DNAJB14,
WDFY1, USP6, SEZ6, NSD3, ARHGAP23, CASR, MYO5A, EVI5L, USP51, UTP23, KLF12, CCDC50, SRGAP2, KCNC2, MPRIP, OSBPL8, POFUT4, DCUN1D1, TNRC6B
